Gene list: TSHZ2
Species: Homo sapiens
Database: Harmonizome dataset CM4AI KOLF21J CRISPRi Gene Perturbation Atlas
Description: teashirt zinc finger homeobox 2.  (NCBI Entrez Gene Database, 128553)
Set type: gene perturbation
Association: gene-gene perturbation associations by differential expression of gene A following perturbation of gene B
Measurement: gene expression by RNA-seq

Increased expression (218):
SLC22A14, MILR1, HES7, UNC13C, NRAP, OR10A2, DAPP1, DIRAS2, SHCBP1L, PCDHB7, PCDHB6, PON1, COL19A1, GJA3, SIX3, SIX6, ASB15, OR51A7, ZFP57, TSGA13, ADAD2, PTGFR, UBE2U, F2, LGI1,
SPINK13, SPINK14, CRYGD, LOC102724877, EMCN, SPDEF, FABP12, TTLL8, PSCA, NRROS, POSTN, BSX, C3orf22, RPL3L, TDRD9, ARRDC2, KCNE4, RHOJ, LOC124905976, PLAAT4, DEPP1, TOMT, ALDOB, PCDHGA9, PROP1,
CAPN9, RIPK4, RNF227, GARIN1A, CFAP206, CIROZ, DRC5, EPCIP, PNMA6F, SMIM32, IRF2-DT, MDFIC2, CPHXL, GPR35, CXCL13, OTOR, APOBEC4, MIA, OR7C1, AMBN, ZBTB16, PTPRQ, PRB4, RAB44, CDKN2A,
PABPC1L2B, TMEM119, TAF9B, C20orf202, LMNTD1, ZNF441, SPATA22, HTR3E, TRPA1, MOV10L1, ZNF98, PRG2, PTPN22, CD27, CSDC2, ANKRD61, CXCR2, DQX1, CSF1R, PDZRN4, ABCG8, CCL27, SMIM22, LGALS12, HSF4,
LY6G6D, CD177, KLF4, BCL2L15, CAMK2A, ITGA10, ALX4, RSPH10B, INPP1, HUS1B, TAF7L, SLC6A13, SLC47A2, PRTN3, FAM177B, CALHM1, CATIP, PHOX2A, WFDC8, TBC1D26, MAEL, C4BPA, TMEM45B, IRX5, ALLC,
LY6G6C, GALNTL5, GOLGA8K, TGM7, LMX1B, SLC35G6, VMO1, NR1D1, VPREB3, NPAS4, KCNK18, RASA4, GH2, KLHDC1, SYT5, ARHGAP40, NLRP11, LAMB3, NAT16, SSX3, ADAT3, GABRQ, SULT1A2, MGMT, POLR3F,
REL, FKBP2, RPS5, PLP2, BFAR, EEPD1, ZNF319, EFCAB5, CERS3, RIBC1, CELA2B, FBXO43, C1orf87, HEY1, SCN2A, LOC112694756, DRG1, PLXNA2, SDF2L1, ZNF408, CABIN1, PPIL2, YBX2, NRG4, GUCY2D,
LCP2, TIPIN, CISD1, GSN, OR2A5, MYCT1, KLF1, RHCG, ATP5F1A, CD7, PRICKLE4, ADISSP, GSK3A, ZNF205, TMLHE, SLC49A3, CPXM1, SLC38A4, MRPL13, PRKACB, RPL8, ATP6V0C, TMED3, ZNF765, PTMS,
SECISBP2, MTMR4, MRM1, ZNF431, PRELID2, SLC4A2, PCSK1N, HLA-A, FUBP1, GDI2, PRRC2B, ESCO2, LMBRD2, NDUFB1, TMEM132B, DPY30, SFPQ, NSA2

Decreased expression (112):
- IQCC (IQ motif containing C)
- PLEKHH3 (pleckstrin homology, MyTH4 and FERM domain containing H3)
- DEGS2 (delta 4-desaturase, sphingolipid 2)
- SIAE (sialic acid acetylesterase)
- ALDH1A2 (aldehyde dehydrogenase 1 family member A2)
- STMN3 (stathmin 3)
- APH1B (aph-1B gamma-secretase subunit)
- PLA2G7 (phospholipase A2 group VII)
- PTGER4 (prostaglandin E receptor 4)
- NELL1 (neural EGFL like 1)
- RUNDC3A (RUN domain containing 3A)
- SPON2 (spondin 2)
- USH1G (USH1 protein network component sans)
- CLCA1 (chloride channel accessory 1)
- RUFY4 (RUN and FYVE domain containing 4)
- LOC114841035 (uncharacterized LOC114841035)
- RIMBP2 (RIMS binding protein 2)
- WRNIP1 (WRN helicase interacting protein 1)
- GDNF (glial cell derived neurotrophic factor)
- AIFM3 (AIF family member 3)
- SLC10A4 (solute carrier family 10 member 4)
- BTBD18 (BTB domain containing 18)
- NRSN1 (neurensin 1)
- GIMAP4 (GTPase, IMAP family member 4)
- LRRIQ4 (leucine rich repeats and IQ motif containing 4)
- PRCD (photoreceptor disc component)
- COL6A6 (collagen type VI alpha 6 chain)
- TLR2 (toll like receptor 2)
- FBXO39 (F-box protein 39)
- LCN2 (lipocalin 2)
- CD53 (CD53 molecule)
- TRIM50 (tripartite motif containing 50)
- CCDC170 (coiled-coil domain containing 170)
- DDC (dopa decarboxylase)
- MINAR2 (membrane integral NOTCH2 associated receptor 2)
- FNDC11 (fibronectin type III domain containing 11)
- RAMACL (RNA guanine-7 methyltransferase activating subunit like)
- C17orf114 (chromosome 17 open reading frame 114)
- FAM222A (family with sequence similarity 222 member A)
- FMO1 (flavin containing dimethylaniline monoxygenase 1)
- MYZAP (myocardial zonula adherens protein)
- DYDC1 (DPY30 domain containing 1)
- RHPN1 (rhophilin Rho GTPase binding protein 1)
- BIN2 (bridging integrator 2)
- ASIC4 (acid sensing ion channel subunit family member 4)
- SCD5 (stearoyl-CoA desaturase 5)
- WWTR1 (WW domain containing transcription regulator 1)
- CNNM1 (cyclin and CBS domain divalent metal cation transport mediator 1)
- SMAD5 (SMAD family member 5)
- FES (FES proto-oncogene, tyrosine kinase)
- RUMY2 (RUMY family member 2)
- FITM2 (fat storage inducing transmembrane protein 2)
- OTOG (otogelin)
- VANGL1 (VANGL planar cell polarity protein 1)
- GTF3C3 (general transcription factor IIIC subunit 3)
- CA3 (carbonic anhydrase 3)
- BCL6 (BCL6 transcription repressor)
- TTC21B (tetratricopeptide repeat domain 21B)
- COQ5 (coenzyme Q5, methyltransferase)
- L1TD1 (LINE1 type transposase domain containing 1)
- DFFA (DNA fragmentation factor subunit alpha)
- ACSF3 (acyl-CoA synthetase family member 3)
- STX1A (syntaxin 1A)
- LRIG1 (leucine rich repeats and immunoglobulin like domains 1)
- OSBPL1A (oxysterol binding protein like 1A)
- HERC6 (HECT and RLD domain containing E3 ubiquitin protein ligase family member 6)
- BET1 (Bet1 golgi vesicular membrane trafficking protein)
- WBP4 (WW domain binding protein 4)
- NEK11 (NIMA related kinase 11)
- RXRA (retinoid X receptor alpha)
- DNAJA3 (DnaJ heat shock protein family (Hsp40) member A3)
- AP5B1 (adaptor related protein complex 5 subunit beta 1)
- PRELID3A (PRELI domain containing 3A)
- DENND4C (DENN domain containing 4C)
- NAA30 (N-alpha-acetyltransferase 30, NatC catalytic subunit)
- ZNF597 (zinc finger protein 597)
- HSPB8 (heat shock protein family B (small) member 8)
- UTP20 (UTP20 small subunit processome component)
- FANCL (FA complementation group L)
- ENTR1 (endosome associated trafficking regulator 1)
- HMGCLL1 (3-hydroxy-3-methylglutaryl-CoA lyase like 1)
- TMEM196 (transmembrane protein 196)
- UAP1L1 (UDP-N-acetylglucosamine pyrophosphorylase 1 like 1)
- SLC7A10 (solute carrier family 7 member 10)
- PDE4DIP (phosphodiesterase 4D interacting protein)
- ORC5 (origin recognition complex subunit 5)
- ANXA11 (annexin A11)
- GRB7 (growth factor receptor bound protein 7)
- PRPF8 (pre-mRNA processing factor 8)
- ZFYVE19 (zinc finger FYVE-type containing 19)
- CAPS2 (calcyphosine 2)
- FCGBP (Fc gamma binding protein)
- CNTN5 (contactin 5)
- ZNF44 (zinc finger protein 44)
- FAM47E (family with sequence similarity 47 member E)
- RPGRIP1 (RPGR interacting protein 1)
- ZBTB42 (zinc finger and BTB domain containing 42)
- TM6SF1 (transmembrane 6 superfamily member 1)
- SSC5D (scavenger receptor cysteine rich family member with 5 domains)
- IRF7 (interferon regulatory factor 7)
- BCAS3 (BCAS3 microtubule associated cell migration factor)
- GFER (growth factor, augmenter of liver regeneration)
- CRPPA (CDP-L-ribitol pyrophosphorylase A)
- RBM5 (RNA binding motif protein 5)
- KCNJ3 (potassium inwardly rectifying channel subfamily J member 3)
- ATF7 (activating transcription factor 7)
- DENND4B (DENN domain containing 4B)
- STXBP3 (syntaxin binding protein 3)
- TFB2M (transcription factor B2, mitochondrial)
- BNIP1 (BCL2 interacting protein 1)
- CDYL (chromodomain Y like)
- CD74 (CD74 molecule)
